Organism: Mus musculus
Source: BioGRID ORCS
Library: Mouse Tumor Suppressor Gene (TSG) targeted library (Elledge, 2021) (CRISPRn, knockout, Cas9)
Format: Pool, phenotype screen
Genes scored: 472
Analysis: MaGeCK
Hit criterion: Score.3 (FDR) < 0.1
Study: Martin TD (2021), PMID 34529489

Hits (9):
- Ifngr2 (interferon gamma receptor 2): MaGeCK Score 5.08e-17
- Jak1 (Janus kinase 1): MaGeCK Score 1.87e-14
- Nf2 (neurofibromin 2): MaGeCK Score 2.28e-07
- Fbxw7 (F-box and WD-40 domain protein 7): MaGeCK Score 1.98e-05
- Kirrel1 (kirre like nephrin family adhesion molecule 1): MaGeCK Score 2.3e-05
- B2m (beta-2 microglobulin): MaGeCK Score 2.37e-05
- Map4k3 (mitogen-activated protein kinase kinase kinase kinase 3): MaGeCK Score 5.23e-05
- Trip12 (thyroid hormone receptor interactor 12): MaGeCK Score 7.71e-05
- Ctcf (CCCTC-binding factor): MaGeCK Score 0.00015

Screen: Regulators of HLA presentation  in response to IFN-gamma in C57BL/6 mouse pancreas cells expressing full-length ovalbumin, Interferon gamma 20.0 ng
Hit genes are enriched in a population showing reduced  HLA presentation upon KO in the presence of interferon-gamma
Cells: C57BL/6 mouse pancreas cells expressing full-length ovalbumin (Pancreatic Cell Line)
Setup: Cytokine exposure, 16 Hours, Interferon gamma 20.0 ng
Phenotype: protein/peptide accumulation
